Gene set: rolitetracycline-6731
Species: Homo sapiens
Database: Harmonizome dataset CMAP Signatures of Differentially Expressed Genes for Small Molecules
Set type: small molecule perturbation
Association: gene-small molecule associations by differential expression of gene following small molecule perturbation
Measurement: gene expression by microarray

Increased expression (99):
ZNF609, SLC25A21, RAP2B, CYP1A1, REN, ZER1, HRG, BMP8B, ATP6V1G2, BET1L, TASL, TOP3B, CYP19A1, S100A13, CTSS, HEXA, HIPK3, RIN3, CTRL, PTP4A3, PPP3R1, ZNF155, PRKCE, PBX1, WSB1,
PAPOLG, EHMT1, INPP4A, DSTYK, POU4F1, USP22, DIAPH2-AS1, SCARB1, ACVR1B, KDM5B, EYA4, SLAMF7, NOL10, KLRG1, SELENOP, HOXD1, PTGDS, SOCS3, ADRB3, MAP2K5, GNG7, RO60, IL11, MST1, SLC34A2,
DLC1, UPK1B, L3MBTL1, TBC1D4, GPX3, TNS1, ZFAND5, TGFB1, NNMT, HECW1, TFR2, RPS3A, LAMB4, B9D2, POM121L9P, PIK3R3, DMPK, MFAP3L, ADAM22, GABRR2, FBXO41, ARHGAP35, PLEK, FAIM2, TPM3,
EXO5, ARID3A, CTNND2, ATF6B, RRAGD, PASK, NOD1, HDAC6, LOXL3, ZNF268, CD163, SGCD, ALDOB, SERBP1, TAF1C, COL10A1, PIP5K1A, NME5, CSF2RA, GNG3, BLZF1, ACSM3, ETV6, RHOT2

Decreased expression (96):
ADAM23, AGMAT, APOC4, APOL6, B3GALT4, C1orf56, CARTPT, CD3D, CD79A, CDHR2, CDKL3, CLDN1, CPED1, CPLANE1, CPNE7, CPZ, DNM3, DSPP, DUSP8, EFNA3, ERN2, FAM53B, FGF23, FGL1, FLCN,
FLT4, FOXRED2, FRMD8, GATA4, GMPR, H1-3, H2BC15, H2BC17, HOOK1, HOXC8, HSPA1L, IBA57, IFT140, IFT54, IL17RA, IL6, JMJD4, KCNN1, KCNN4, KRT31, LOC257152, LY6D, MAGEF1, MAP3K7CL, MAP4K2,
MAPK12, MILR1, MINDY3, MN1, MTSS2, NAG18, NEK11, NEUROD1, NOL12, NT5M, NUDT11, OSBP2, PARM1, PCBP4, PCDHGB5, PDK4, PRAMEF10, PRKRIP1, RAB3IL1, RAPGEFL1, RAPSN, RGCC, RGS17, RTL10, SCAMP5,
SCG2, SCIN, SCN1B, SEMA4D, SLC5A2, SMARCD3, SMPDL3B, SPSB1, SPTLC3, STEAP4, TBC1D22B, TNS2, TOLLIP, TRABD, TRAPPC14, TUBG2, YY2, ZNF350, ZNF446, ZNF510, ZNF816
